# CPC004 HEPG2 6H-terfenadine-10.0

Organism: Homo sapiens
Source: Enrichr library LINCS L1000 Chem Pert
Set type: genes differentially expressed after treatment with a drug or compound
Resource: https://clue.io/

Up-regulated or higher (35):
NRXN3, TANC2, GRIN1, ITGB5, ALPG, CHRDL1, ITGB6, C5, MSX1, ATP2A3, RALGDS, CLPX, CDS2, COCH, HUS1, BATF, ABCC5, ACO2, GPR12, TCF12, ESR1, TCF20, ZNHIT3, INO80B, BAG3,
MTHFD2, CACYBP, RBM15B, ALOX5AP, GNB5, DSG2, POU3F2, TALDO1, NAXD, ADH5

Down-regulated or lower (31):
ADAMTS7, ADRA1A, ALX3, ASIC2, BDH2, BMP5, CARMIL1, CCL5, CDK10, CEP57, CTTN, CYP2A7, DNAH3, ECEL1, EHMT1, FAM234B, FEZ2, GATA3, HCG4B, IGFBP2, ITGB3, MAP2K2, MBNL1, MTMR7, NCR3,
NR2F6, PMPCA, PNLIPRP2, RARB, SOX11, ST3GAL6
